CPC014 MCF7 24H-s1118-10.0
Homo sapiens, Enrichr library LINCS L1000 Chem Pert

Set type: genes differentially expressed after treatment with a drug or compound
Resource: https://clue.io/

Up-regulated or higher (66):
AAGAB, ACAA2, ACSF2, ADH5, AFF1, ALG12, ANGPT2, ARHGEF10, ARHGEF16, ART3, ASAP3, ATXN2L, B9D2, CBLL1, CCL17, CCND2, CDC14A, CEP72, COCH, COG2, DBH, DDX31, DNAJC6, ESR1, FTSJ1,
H2BC8, HHLA1, HSPA1L, HUS1, IDH2, IDH3B, IER3IP1, IFNGR1, IL16, INF2, IREB2, ITGA2B, ITGA5, ITGA6, KRT34, L1CAM, LAMB4, LGR4, LMF2, LOX, MBNL1, MIS18A, MLNR, MTMR8, NPR1,
NRP1, NVL, OTOF, PPFIBP2, PPP2R5D, PPP6R1, PTGDR, RBMS1, RENBP, RREB1, SLC26A1, TALDO1, TANC2, TBC1D1, TCF20, ULK2

Down-regulated or lower (42):
- TFDP1 (transcription factor Dp-1)
- SOCS2 (suppressor of cytokine signaling 2)
- PFKL (phosphofructokinase, liver type)
- C2CD2 (C2 calcium dependent domain containing 2)
- ATXN7L1 (ataxin 7 like 1)
- ERAP1 (endoplasmic reticulum aminopeptidase 1)
- FGFR2 (fibroblast growth factor receptor 2)
- DAXX (death domain associated protein)
- FKBP4 (FKBP prolyl isomerase 4)
- POP4 (POP4 ribonuclease P/MRP subunit)
- HNRNPH2 (heterogeneous nuclear ribonucleoprotein H2)
- ASMT (acetylserotonin O-methyltransferase)
- ASB1 (ankyrin repeat and SOCS box containing 1)
- CAPRIN1 (cell cycle associated protein 1)
- ARRB2 (arrestin beta 2)
- GFI1B (growth factor independent 1B transcriptional repressor)
- MNAT1 (MNAT1 component of CDK activating kinase)
- CEP112 (centrosomal protein 112)
- COG7 (component of oligomeric golgi complex 7)
- CDKN2A (cyclin dependent kinase inhibitor 2A)
- ATRX (ATRX chromatin remodeler)
- AQP1 (aquaporin 1 (Colton blood group))
- HPRT1 (hypoxanthine phosphoribosyltransferase 1)
- BRCA2 (BRCA2 DNA repair associated)
- CCL5 (C-C motif chemokine ligand 5)
- TIMM17B (translocase of inner mitochondrial membrane 17B)
- HCG4 (HLA complex group 4)
- ASGR2 (asialoglycoprotein receptor 2)
- MROH9 (maestro heat like repeat family member 9)
- LAMA3 (laminin subunit alpha 3)
- CD86 (CD86 molecule)
- DHRS2 (dehydrogenase/reductase 2)
- CEP135 (centrosomal protein 135)
- H2BC12 (H2B clustered histone 12)
- FDFT1 (farnesyl-diphosphate farnesyltransferase 1)
- AURKA (aurora kinase A)
- AMZ2 (archaelysin family metallopeptidase 2)
- LHX1 (LIM homeobox 1)
- EHMT1 (euchromatic histone lysine methyltransferase 1)
- ESRRA (estrogen related receptor alpha)
- BTC (betacellulin)
- ACTG1 (actin gamma 1)
